Set: GSE100217 1 V 0 ETHANOL MOUSE
Species: Mus musculus
Database: Enrichr library RummaGEO DrugPerturbations 2025
Study: GSE100217
Set type: genes differentially expressed after treatment with a drug or compound
Resource: https://rummageo.com/

Up-regulated or higher (12):
Ccl27a, Cplx3, Crym, Gipr, Grip2, Lars2, Lipe, Matk, Nrgn, Rgs11, Rxfp1, Tmem191

Down-regulated or lower (12):
Kitl, Slc17a6, Negr1, Gbx2, Oprk1, Dach2, Tenm1, Rps6ka6, Htr2c, Spock3, Klhl13, Luzp2
